# RMC-6236_SHP-77

Organism: Homo sapiens
Source: Harmonizome dataset Tahoe Therapeutics Tahoe 100M Perturbation Atlas
Set type: drug perturbation
Association: gene-drug perturbation associations by differential expression of gene following drug perturbation
Measurement: gene expression by RNA-seq

RMC-6236 perturbation in SHP-77 cell line (Tahoe Therapeutics)

Increased expression (100):
PDE10A NR3C1 HSP90AA1 SMOC1 CPE HSP90AB1 EEF2 FNDC3A EIF2AK2 TIPARP NBEA TOX SNAP25 FTH1 INHBA IRS2 CHGB WWOX SRRM2 PCBP2 FGF9 RPS3 RUNX1T1 SIK2 SMC1A
LIMCH1 RUNX1 MDGA2 MYLIP BNIP3L TPM3 DNAJC5 SPTBN1 HIVEP2 RPS2 FAT1 RNASE12 RPL37A SVIL NPM1 MPRIP THSD7A SCG3 MACF1 RALYL ATF4 SUPT16H RPL26 ELMO1 CDC42BPA
UNC13B PRKDC RPL3 ZFHX3 SRRM1 PUM1 PCSK1 SSBP2 RNF144A LRRTM4 VPS13B RPS12 B2M MYH9 PSME4 HSP90B1 SRSF4 PPP1R15A NOLC1 TSR1 ARID1B EIF4G1 STC1 SSR1 TNFRSF19
PARM1 EGFR RACK1 BACE2 BSDC1 KAT6A BOD1L1 MX2 ITSN1 ADAR MBNL1 KTN1 APLP2 CRY1 TRIM44 GOLGA4 USP9X TANC2 PCM1 RFX2 KLF7 MYO1B BRD2 TSPYL2 SETX

Decreased expression (100):
TENM1, CALCA, PEG10, GPC6, EGR1, NRG1, ESRRG, ADARB2, PTMA, CACNA1D, NKAIN2, KCNB2, GAPDH, HNRNPA2B1, HSPA5, IGFBP5, MCL1, SMYD3, GMDS, PITPNM2, TOP2A, PTCHD4, ADGRL2, GPC5, RORA,
CAMK1D, NALF1, CACNA1A, SINHCAF, TPD52, RERE, FGF14, CENPF, ACTG1, MIS18BP1, SMC4, DTNA, G2E3, RIT2, NUCKS1, MKI67, ECT2, WSB1, GNAS, NAV2, MARCHF6, WDR45B, ZBTB7C, TUBB, NDRG1,
EGLN3, LINGO2, FUS, FBXO34, SYT1, EFNA5, SLC35F4, KLHL29, MCTP1, PACS1, LOC112694756, KPNB1, AP1S3, GRIK1, RFC3, NR4A1, IGF2BP3, RPL6, BCL2, CCDC88A, CADM1, TPM4, NFIA, CHCHD2, RNF19A,
KHDRBS1, DGKD, AUTS2, PTPRN2, FTL, SCD, JAM3, SPRED2, ARL6IP1, TSHZ2, HNRNPK, NELL1, KCTD8, KHDC4, DENND1A, KCNMB3, EPHA6, ACTN4, TUBB4B, JAZF1, ARHGAP24, RTN4, AURKA, KIF14, SLC25A36
